BRD-K91745259
Homo sapiens, Harmonizome dataset LINCS L1000 CMAP Chemical Perturbation Consensus Signatures

Set type: small molecule perturbation
Association: gene-small molecule associations by differential expression of gene following small molecule perturbation
Measurement: gene expression by L1000 assay

Increased expression (1):
PRKCH

Decreased expression (1):
GAPDH
